Organism: Homo sapiens
Source: Harmonizome dataset Tahoe Therapeutics Tahoe 100M Perturbation Atlas
Set type: drug perturbation
Association: gene-drug perturbation associations by differential expression of gene following drug perturbation
Measurement: gene expression by RNA-seq

Increased expression (100):
- FTH1 (ferritin heavy chain 1)
- INTS6 (integrator complex subunit 6)
- FLNA (filamin A)
- KCNMA1 (potassium calcium-activated channel subfamily M alpha 1)
- TBC1D8 (TBC1 domain family member 8)
- ZSWIM6 (zinc finger SWIM-type containing 6)
- HSP90AA1 (heat shock protein 90 alpha family class A member 1)
- VEGFA (vascular endothelial growth factor A)
- VCL (vinculin)
- HILPDA (hypoxia inducible lipid droplet associated)
- PDLIM5 (PDZ and LIM domain 5)
- SEMA4A (semaphorin 4A)
- TUFT1 (tuftelin 1)
- SLC2A1 (solute carrier family 2 member 1)
- P4HB (prolyl 4-hydroxylase subunit beta)
- PLEC (plectin)
- FOSB (FosB proto-oncogene, AP-1 transcription factor subunit)
- APLP2 (amyloid beta precursor like protein 2)
- GNPDA1 (glucosamine-6-phosphate deaminase 1)
- NTN4 (netrin 4)
- PALLD (palladin, cytoskeletal associated protein)
- ZFP36L1 (ZFP36 like 1 zinc finger CCCH-type)
- POTEF (POTE ankyrin domain family member F)
- PLIN2 (perilipin 2)
- PHLDA1 (pleckstrin homology like domain family A member 1)
- AEBP2 (AE binding protein 2)
- MYO1E (myosin IE)
- GLUL (glutamate-ammonia ligase)
- EEF2 (eukaryotic translation elongation factor 2)
- STC2 (stanniocalcin 2)
- SOX9 (SRY-box transcription factor 9)
- HSP90AB1 (heat shock protein 90 alpha family class B member 1)
- RABGEF1 (RAB guanine nucleotide exchange factor 1)
- ABLIM1 (actin binding LIM protein 1)
- CLIP2 (CAP-Gly domain containing linker protein 2)
- ATP2B1 (ATPase plasma membrane Ca2+ transporting 1)
- IGFBP3 (insulin like growth factor binding protein 3)
- EPAS1 (endothelial PAS domain protein 1)
- PITPNC1 (phosphatidylinositol transfer protein cytoplasmic 1)
- HOMER1 (homer scaffold protein 1)
- FERMT2 (FERM domain containing kindlin 2)
- TGM2 (transglutaminase 2)
- RASAL2 (RAS protein activator like 2)
- PPP1R15A (protein phosphatase 1 regulatory subunit 15A)
- DUSP16 (dual specificity phosphatase 16)
- LHFPL2 (LHFPL tetraspan subfamily member 2)
- TTC19 (tetratricopeptide repeat domain 19)
- OGDH (oxoglutarate dehydrogenase)
- ZMIZ1 (zinc finger MIZ-type containing 1)
- CRIM1 (cysteine rich transmembrane BMP regulator 1)
- ATXN1 (ataxin 1)
- POU2F2 (POU class 2 homeobox 2)
- CEMIP2 (cell migration inducing hyaluronidase 2)
- PMEPA1 (prostate transmembrane protein, androgen induced 1)
- LRRC23 (leucine rich repeat containing 23)
- ABL2 (ABL proto-oncogene 2, non-receptor tyrosine kinase)
- NCOR2 (nuclear receptor corepressor 2)
- DNAJA1 (DnaJ heat shock protein family (Hsp40) member A1)
- CREB3L2 (cAMP responsive element binding protein 3 like 2)
- SLC2A3 (solute carrier family 2 member 3)
- SHB (SH2 domain containing adaptor protein B)
- CEMIP (cell migration inducing hyaluronidase 1)
- FOS (Fos proto-oncogene, AP-1 transcription factor subunit)
- EGFR (epidermal growth factor receptor)
- LOC102724023 (glutamine amidotransferase class 1 domain containing 3B)
- AKAP12 (A-kinase anchoring protein 12)
- SPTAN1 (spectrin alpha, non-erythrocytic 1)
- ITGB4 (integrin subunit beta 4)
- NAV1 (neuron navigator 1)
- SOD2 (superoxide dismutase 2)
- GPRC5A (G protein-coupled receptor class C group 5 member A)
- AHRR (aryl hydrocarbon receptor repressor)
- TGFB1 (transforming growth factor beta 1)
- RAB7A (RAB7A, member RAS oncogene family)
- PRELID2 (PRELI domain containing 2)
- HSPD1 (heat shock protein family D (Hsp60) member 1)
- ATP1B3 (ATPase Na+/K+ transporting subunit beta 3)
- CPEB2 (cytoplasmic polyadenylation element binding protein 2)
- FOSL1 (FOS like 1, AP-1 transcription factor subunit)
- IRS2 (insulin receptor substrate 2)
- SHC3 (SHC adaptor protein 3)
- NALF1 (NALCN channel auxiliary factor 1)
- MKNK2 (MAPK interacting serine/threonine kinase 2)
- MYOF (myoferlin)
- PDE10A (phosphodiesterase 10A)
- NR4A3 (nuclear receptor subfamily 4 group A member 3)
- MAML3 (mastermind like transcriptional coactivator 3)
- ENO2 (enolase 2)
- PCF11 (PCF11 cleavage and polyadenylation factor subunit)
- SPDYA (speedy/RINGO cell cycle regulator family member A)
- INTS1 (integrator complex subunit 1)
- UBAP2 (ubiquitin associated protein 2)
- PABPC1 (poly(A) binding protein cytoplasmic 1)
- LOC112694756 (uncharaterized LOC112694756)
- KRT18 (keratin 18)
- FBXO11 (F-box protein 11)
- TOB2 (transducer of ERBB2, 2)
- HNRNPA2B1 (heterogeneous nuclear ribonucleoprotein A2/B1)
- STC1 (stanniocalcin 1)
- TEAD1 (TEA domain transcription factor 1)

Decreased expression (100):
NAMPT, GAPDH, PTGS2, TMEM156, FN1, HIF1A, ITGA2, NPM1, PRRC2C, MT2A, OSMR, ITGA1, PTMA, HSP90B1, GPCPD1, TMEM165, CYP1B1, CENPF, RICTOR, NRG1, AHR, MCTP2, FNBP1, ELL2, RBM39,
CANX, CAB39, KLHL5, TMSB4X, GLIS3, S100A6, DCBLD2, TAS2R14, JMJD1C, CLTC, MKI67, TPR, B2M, FOXP1, GCC2, NEK7, DENND5B, ETV6, ASPM, NIPBL, P4HA1, ETV1, CDCP1, UBE2K, ZMYND8,
CTNND1, MAP3K5, SMURF2, EPS8, CTNNB1, EFNA5, EREG, NAP1L1, CDC73, HNRNPU, ETNK1, GOLT1B, SMOX, GOLGA4, IFI27, KMT2E, STAT1, SOS1, UGCG, RUNX2, ZFR, AOPEP, KCNK1, SUCO, RAB2A,
EIF1, CD44, OGA, LCORL, IL6ST, TXNIP, NRP1, PTBP3, ARHGAP35, RPL26, RBPJ, APP, SYT1, KDM3A, TRIO, B4GALT5, RPS2, ARID4B, CEP350, RNF115, PIP5K1A, TXNRD1, MNAT1, MAP3K2, RAB1A

Gene list: Sodium Salicylate_SW 900
Sodium Salicylate perturbation in SW 900 cell line (Tahoe Therapeutics)
